# BRD-K47391428

Organism: Homo sapiens
Source: Harmonizome dataset LINCS L1000 CMAP Chemical Perturbation Consensus Signatures
Set type: small molecule perturbation
Association: gene-small molecule associations by differential expression of gene following small molecule perturbation
Measurement: gene expression by L1000 assay

Increased expression (227):
ZNF395, IKBKB, GJA1, GGA2, VPS33B, BAZ1B, UBE2L6, H1-2, RBFOX2, PPFIBP2, SPG7, TERF2, F12, TPST2, DIP2C, LBH, ZBED5, CENPT, PPFIA1, DCTN2, PSRC1, WDR59, LDLRAD4, THRA, CIAO2B,
GSDMB, SLC2A6, BMERB1, EIPR1, SMARCB1, SMARCA1, PRSS16, DENND1B, IPO13, VPS45, TAFAZZIN, AKAP9, NEK2, SMARCD3, ZC4H2, SIRT4, SLC35A1, ADAM9, LTF, MBD4, TSN, POLDIP3, IQGAP2, ABCB7, PRAME,
P4HA1, CLASP1, PREB, CENPE, KRT15, LOC155060, GPATCH1, CTSB, PTPRK, TOP3B, YJU2B, PRPSAP1, PEF1, PFN2, TTI2, RGS16, MINK1, FAM13A, EFHD1, VPS72, PBX1, CAMK2N1, KLHL3, ST13, HTRA1,
ZEB1, DHX29, PAN2, ILF3, HAS2, EN1, KIF4A, LRP5L, TRAF3, SPAG7, CIAO3, CIB1, ADM, TSC2, ACTG2, CST7, VPS35L, ERCC3, STX4, H2BC5, PCOLCE2, COA3, PIKFYVE, WDR19, COL1A2,
LMF1, ARNT2, NDRG2, PKM, GABRB1, CCHCR1, DPM3, TCIRG1, MAP2K6, LPAR2, GOT2, SOSTDC1, RGS13, H2BC21, PFDN5, SNX13, RALGDS, NIT1, CCNB1, PACRG, CABIN1, LGMN, EFNA4, PLAAT4, NTRK2,
PPP1R3C, DGLUCY, DPY19L2P2, LHFPL2, HMGCR, RFNG, ACTR1B, CDC20, MAP3K7CL, CUL4B, FZD7, IGFBP5, COL6A1, GALT, ARMCX6, PLOD2, RSBN1, DRG1, ACOT11, COL3A1, SMCO4, ARID5A, ITM2C, ACAP1, PTPRF,
PPWD1, ZNF302, PHLPP2, AMT, DENND2B, DENND4B, MXRA5, ZSWIM8, NKX3-2, NSMCE4A, TXN2, NID2, GABRP, MYLK, UBR2, NIF3L1, IL11RA, AK1, FGFR1, IFT140, SLC1A1, PER2, ABCD4, MAPK1, DDX23,
TCF4, ELMO3, TCEAL1, LOC730101, NUP62CL, RXRB, ST18, MAGI2, CBX5, TPCN1, DGCR8, TMEM231, VPS16, SSBP2, DDX1, DTNA, RAB33A, PHKA1, FAHD2A, ARF3, ARL4C, CRKL, SAMM50, EDC4, AGFG2,
HGSNAT, STIM1, PCBP2, COMMD3, GRIA2, NYNRIN, CTDNEP1, BTN3A3, COL6A3, MAP1A, GRAMD4, SCMH1, CEACAM7, GREM1, CLEC5A, SPP1, RANBP10, USP47, IFT27, ZNF248, PDK2, ACD, ALOX5, KDM1A, TST,
TOMM70, LUC7L

Decreased expression (235):
FEZ1, ANXA5, ADGRE3, VWA7, TCHH, HRH2, CTTN, ASCC3, KCNA10, OAS2, POM121, CLDN16, CATSPERZ, ROBO4, ZNF134, ETS2, CHRNE, GJD2, RPL7, ELOC, HOXC13, CPA4, XPOT, HYAL4, STRN,
MMP17, LILRA3, GRPEL1, MYO16, KCNMB4, GFRA3, EHD4, ATG3, NYX, KLK14, ARPC3, GNS, ABCB1, FGF22, TRPV5, HKDC1, CYP1A1, NXPE3, ALOX15B, RPRM, TMEM209, ABCG4, OR1D2, TRHR, ZNF551,
OAS3, CBX2, SLC24A2, LILRB3, ANKRD40, LILRA1, ACSM1, PDGFA, BLK, CCNJL, GPC4, SAMHD1, GVINP1, LAMA2, PTPN1, ADCYAP1R1, TSR1, DCAKD, HACD3, OSMR, CNTN6, MINDY2, EMD, ADAMTS13, MOCS3,
KIR3DL3, PDZD7, GPR32, CLDN6, DNAH3, SNX24, EXOSC5, TMEM33, LIM2, SSX3, NECTIN1, CHST2, PRRG3, CYTH3, GEMIN7, DHCR24, INKA2, CSF3, CDKL2, ZNF550, SCN10A, OXCT2, TIMM22, PMS2P3, NPPA,
ACTL7B, CD200, MCL1, HABP4, HEATR1, ARR3, RPS14P3, CHD1, NBN, NEFM, DNAJC2, C7, GDF15, ELP6, IGF2-AS, KLHL28, TBX4, GDF2, PRKAA1, TMSB4Y, ESR2, PARD6B, IFI27, MRPL33, HNRNPAB,
TLL2, MAGEC2, PRND, IL33R, EPPK1, C10orf95, ITGB3, TNFRSF10C, CDK17, CDSN, SLC6A15, TSHZ2, SLC25A32, HSPA12A, PHLDA3, RDH8, EI24, DNASE2, RAB32, SLC35F2, ADAMTS8, CYP11A1, FFAR3, CHRNA10, SLC6A11,
ACTL7A, IKZF4, SOCS2, SHMT1, SLAMF7, KCNMB3, SRPRA, RCC1, LY6G6C, CENPO, LAT2, NID1, SNCA, ALLC, IFIT3, PIM2, ALOXE3, SLC49A3, USP19, CARD8, ZNF696, TRMT61A, PACC1, P2RX3, BOK,
RAB35, CRYGD, BDH1, BTN2A3P, R3HCC1L, CDK6, TUBGCP4, FNDC8, MCTP1, STT3A, EMX1, KCNS1, EPN1, OMD, RHOD, IL37, NPHS1, LILRA4, EXD3, DDX51, OR7C2, ZNF536, ENTREP2, TARS2, SEMA3B,
ANK3, RAB8B, PMS2P5, DDN, UNC13A, FFAR2, NOVA2, NELL1, FGF23, INO80D, AIMP2, IARS1, SLC2A9, ETS1, TUBA1C, PROCR, NEU2, BCL2L1, LCE2B, LARS1, TSPY1, RAB40A, MCF2, RAB21, PIEZO2,
RBKS, ASMTL-AS1, TNNT2, CGB3, CTNNAL1, CHSY1, SMARCA4, IFI44L, GUCY1A2, ALPL
